Organism: Homo sapiens
Source: Enrichr library LINCS L1000 Chem Pert
Set type: genes differentially expressed after treatment with a drug or compound
Resource: https://clue.io/

Up-regulated or higher (158):
AASS, ABCA5, ABCA6, ACTL6B, ADAMTS7, ADAMTS8, ADCY2, ADCYAP1, ADH5, AGO2, AK2, AKR1C2, ALG12, AMACR, AMDHD2, ANKRD17, ANP32A, AOX1, APBB2, APEH, APOE, APOO, ARHGAP22, ARID5B, ASPN,
ASRGL1, ATP11B, ATP2B1, ATXN10, BHLHE40, BTNL2, C11orf71, C5, CA14, CACNA2D2, CACNG5, CALU, CARMIL1, CAV2, CBLL1, CCDC144A, CCL25, CCR9, CDHR1, CEP104, CEP76, CFH, CHMP1B, CNPY2, CNTN1,
COLGALT2, COQ8B, CORIN, COX16, CPD, CRCP, CREB1, CTRB2, CYLD, CYP2A7, CZIB, DDX31, DGCR11, DGLUCY, DNAJB4, DNMT3L, DPM2, DSG2, DTL, DTNA, EDEM3, EGF, EN1, ENDOU, EPN2,
ERLIN1, ETV5, EZH1, FAIM, FAM168B, FBXL12, FERRY3, FGA, FOXF1, FSCN1, GABRB3, GAPDH, GAPVD1, GCFC2, GDI2, GOLGA2, GPR107, GRM5, GUF1, GULP1, GYS1, HAVCR1, HCG9, HDC, HEMK1,
HERC6, HNF4G, HOMER2, HSD17B11, INVS, IRS4, ITGA2B, ITGA5, JPT2, KLHL21, LAP3, LMO4, LSM14A, MAIP1, MAP3K7, MARS1, MBNL1, MRPL15, NABP1, NPM1, NPM3, NPTN, NR0B2, OTOF, PAX4,
PKP3, PLCE1, PLS1, PNP, POLR1HASP, PPP2R5D, PPP6R1, PRCP, PRKAG2, PROS1, PTGES, PTK2B, PWP1, REG1CP, RNF34, SIRT3, SMC1A, SMNDC1, SPAG7, SPEN, TBC1D1, TRMO, UBQLN2, USP14, VWA7,
XPNPEP2, ZC3H7B, ZNF783, ZNF839, ZNHIT2, ZNHIT6, ZSCAN12, ZYX

Down-regulated or lower (130):
GFI1B, ZSCAN2, DLX4, DYNLL1, BABAM2, FOLH1, APC2, NSUN6, ERN1, KIF22, CCT7, SATB1, ATP8B4, GNAS, ALDH6A1, DCAF6, CES3, ALDOA, CLSTN1, BID, FBN2, ARNT, ST3GAL5, AMD1, BCL6,
PTPRC, CASP2, CDHR5, AFF1, SRC, TOR1A, TSPAN3, NIBAN1, EVA1B, COPB2, SHC1, BTN3A1, CAPN3, TIMM17B, CACNG1, GUK1, PAFAH1B3, PLSCR1, CNGB3, DPY19L1, ADAM3A, AMH, PTMA, GABPB1, SACK1E,
CDC25A, ARL1, ACTB, MEF2C, CENPA, ZDHHC6, ADAMTS7, CACNG2, CDK16, MIF, NUP133, GH2, CMA1, CDC14A, NALF2, PAK6, UBE3C, STAT5B, LSR, CASQ2, CDS2, RAB27A, ALAD, CALM3, ANXA7,
DNAH3, RETREG1, MAP4K4, SEC63, CD164, DCAKD, ZNF451, CSTF1, GUCY1A2, LINC01565, AXIN1, ADRB2, H3-3B, BCKDHB, ADSS2, DUSP3, DBR1, ADAM5, DHRS7B, ASB1, ADCY1, CYP1A1, AHCYL2, TGFBR2, FLJ11292,
CHI3L1, TEDC2, CNOT4, BCAP29, DUSP4, ADI1, WIPF2, ESRRA, DUSP7, CCNC, EMC9, CDH18, CAPN9, OXCT1, LAGE3, FGFR3, CCL18, BBLN, UBE2L6, ATP6V1D, FLAD1, PLEKHJ1, KIFBP, LBR, FGF18,
ADGRE3, CDC16, DEGS1, CCT5, C2CD2

Set: CPC013 MCF7 24H-BRD-K19166598-10.0
